Organism: Homo sapiens
Source: Harmonizome dataset CMAP Signatures of Differentially Expressed Genes for Small Molecules
Set type: small molecule perturbation
Association: gene-small molecule associations by differential expression of gene following small molecule perturbation
Measurement: gene expression by microarray

Increased expression (99):
ABCA7 ANKRA2 ARAP2 ARMC9 ATP9B ATXN3 AVL9 B3GNT2 BAIAP2 BBS7 BCL11A C10orf88 CDIP1 CFAP69 CLUHP3 COPS8 COX15 CSPP1 CST6 CTBS DDX17 DDX3X DHODH DNAJC8 DTX2
EIF5B FAM131B FCGR2A FGF13 GOLGA1 GRK5 GSAP HNRNPH1 HOMER2 HOMER3 IL1R2 ING1 INTS6 KCNAB1 KCNJ2 LDB1 LGR5 LOC730101 LRRFIP1 MAP7 MAPK7 MARS1 MBD3 MBTPS2 MGMT
MINDY3 MTCL2 MUM1 MYO9B NCKIPSD PDE1C PEX7 PHF2 PKP2 PLEKHG6 PRKAB2 PRKACG PTHLH PTPRF PTPRN2 R3HDM4 RABGAP1 RAD52 RDH11 RGS4 RGS5 RNF19B RNF216 RPS6KB1 RUSC2
S100A11 SEC14L2 SLC12A4 SLC14A1 SLC25A16 SLC26A6 SLITRK5 SPATA2L SPSB3 SPTAN1 SSBP2 STK16 STK4 TAFAZZIN TGOLN2 TMEM254 TRMO WNT7A WWC1 ZC3H7B ZEB1 ZNF165 ZNF426 ZNF688

Decreased expression (97):
- ZNF862 (zinc finger protein 862)
- ANKRD13C-DT (ANKRD13C divergent transcript)
- ACTR3B (actin related protein 3B)
- WDR46 (WD repeat domain 46)
- TMEM132A (transmembrane protein 132A)
- GDAP1 (ganglioside induced differentiation associated protein 1)
- TBX19 (T-box transcription factor 19)
- PLCB3 (phospholipase C beta 3)
- KLK5 (kallikrein related peptidase 5)
- QTRT1 (queuine tRNA-ribosyltransferase catalytic subunit 1)
- FXN (frataxin)
- FBXL15 (F-box and leucine rich repeat protein 15)
- NXPH4 (neurexophilin 4)
- ZNF222 (zinc finger protein 222)
- NBEAL2 (neurobeachin like 2)
- ERN2 (endoplasmic reticulum to nucleus signaling 2)
- H2AC17 (H2A clustered histone 17)
- WDR18 (WD repeat domain 18)
- IFT54 (intraflagellar transport 54)
- TOP6BL (TOP6B like initiator of meiotic double strand breaks)
- HOXA4 (homeobox A4)
- CEP131 (centrosomal protein 131)
- TRAPPC14 (trafficking protein particle complex subunit 14)
- ATP7B (ATPase copper transporting beta)
- TRABD (TraB domain containing)
- COLGALT2 (collagen beta(1-O)galactosyltransferase 2)
- RRAGB (Ras related GTP binding B)
- ASB6 (ankyrin repeat and SOCS box containing 6)
- CLEC10A (C-type lectin domain containing 10A)
- AP4M1 (adaptor related protein complex 4 subunit mu 1)
- PPP1R3C (protein phosphatase 1 regulatory subunit 3C)
- AKR1B10 (aldo-keto reductase family 1 member B10)
- TMEM156 (transmembrane protein 156)
- SCARA3 (scavenger receptor class A member 3)
- ODF2 (outer dense fiber of sperm tails 2)
- GRAMD4 (GRAM domain containing 4)
- WNT10B (Wnt family member 10B)
- DSPP (dentin sialophosphoprotein)
- TMC5 (transmembrane channel like 5)
- AXIN1 (axin 1)
- DFFB (DNA fragmentation factor subunit beta)
- ZNF324 (zinc finger protein 324)
- PGAP6 (post-GPI attachment to proteins 6)
- CNKSR1 (connector enhancer of kinase suppressor of Ras 1)
- ANKFY1 (ankyrin repeat and FYVE domain containing 1)
- VCPIP1 (valosin containing protein interacting protein 1)
- AEN (apoptosis enhancing nuclease)
- H4C4 (H4 clustered histone 4)
- USP18 (ubiquitin specific peptidase 18)
- GBX2 (gastrulation brain homeobox 2)
- CARD8 (caspase recruitment domain family member 8)
- GLCE (glucuronic acid epimerase)
- DRC9 (dynein regulatory complex subunit 9)
- CCNO (cyclin O)
- ZNF230 (zinc finger protein 230)
- SMR3A (submaxillary gland androgen regulated protein 3A)
- ZDHHC14 (zDHHC palmitoyltransferase 14)
- TBC1D17 (TBC1 domain family member 17)
- RCBTB2 (RCC1 and BTB domain containing protein 2)
- TMEM53 (transmembrane protein 53)
- ZNF254 (zinc finger protein 254)
- SLC2A6 (solute carrier family 2 member 6)
- RPAP1 (RNA polymerase II associated protein 1)
- NAG18
- CUL9 (cullin 9)
- CDK3 (cyclin dependent kinase 3)
- RNF126P1 (ring finger protein 126 pseudogene 1)
- GAMT (guanidinoacetate N-methyltransferase)
- MRPL28 (mitochondrial ribosomal protein L28)
- DEXI (Dexi homolog)
- PRICKLE3 (prickle planar cell polarity protein 3)
- CCNA1 (cyclin A1)
- FARP2 (FERM, ARH/RhoGEF and pleckstrin domain protein 2)
- PARG (poly(ADP-ribose) glycohydrolase)
- FCHO1 (FCH and mu domain containing endocytic adaptor 1)
- EEF2KMT (eukaryotic elongation factor 2 lysine methyltransferase)
- OSBP2 (oxysterol binding protein 2)
- MTNAP1 (mitochondrial nucleoid associated protein 1)
- ST6GALNAC2 (ST6 N-acetylgalactosaminide alpha-2,6-sialyltransferase 2)
- TRPM4 (transient receptor potential cation channel subfamily M member 4)
- PARD6A (par-6 family cell polarity regulator alpha)
- PGCKA1 (PDCD10 and GCKIII kinases associated 1)
- RIN1 (Ras and Rab interactor 1)
- DRC8 (dynein regulatory complex subunit 8)
- RGCC (regulator of cell cycle)
- EFNA3 (ephrin A3)
- CNGB3 (cyclic nucleotide gated channel subunit beta 3)
- LPAR4 (lysophosphatidic acid receptor 4)
- NALF1 (NALCN channel auxiliary factor 1)
- ACADSB (acyl-CoA dehydrogenase short/branched chain)
- XAB2 (XPA binding protein 2)
- ZNF227 (zinc finger protein 227)
- OPLAH (5-oxoprolinase, ATP-hydrolysing)
- ME3 (malic enzyme 3)
- PAFAH1B2 (platelet activating factor acetylhydrolase 1b catalytic subunit 2)
- PDE12 (phosphodiesterase 12)
- LYL1 (LYL1 basic helix-loop-helix family member)

Set: azapropazone-7277
